# Sivelestat (sodium tetrahydrate)_NCI-H23

Organism: Homo sapiens
Source: Harmonizome dataset Tahoe Therapeutics Tahoe 100M Perturbation Atlas
Set type: drug perturbation
Association: gene-drug perturbation associations by differential expression of gene following drug perturbation
Measurement: gene expression by RNA-seq

Sivelestat (sodium tetrahydrate) perturbation in NCI-H23 cell line (Tahoe Therapeutics)

Increased expression (100):
RAD51B, PDE4D, IMMP2L, SYNE2, EEF2, PABPC1, EXOC4, GRAMD1B, ERRFI1, HNRNPA2B1, MCL1, TPM3, THSD4, PCBP2, PRKDC, CSDE1, ENO1, LDHA, TRIO, ZFAND3, KCNMA1, HSP90AB1, WWOX, PRKCE, IGF1R,
SMAD3, ADAR, ATXN1, PRELID2, NPM1, KCNQ5, EXT1, SMYD3, EIF4G3, TBC1D5, AGAP1, PDE10A, RERE, SUPT3H, XPO1, PKM, CANX, PPP6R3, SPTBN1, PTPRN2, DYNC1H1, CTNNA1, CMIP, HSP90B1, CSGALNACT1,
TEAD1, HNRNPA3, ERC1, WNK1, YAP1, ITPR2, DST, HYOU1, EEF1A1, ANKRD36, BNIP3L, HNRNPA1, EIF4B, SIPA1L1, SFPQ, STAT1, RBM39, PHF3, BCAS3, RPS18, WDPCP, PLEC, DDX5, CD164, PDIA6,
HNRNPU, UBR4, HUWE1, UBR5, DENND1A, SNRNP200, ZYX, POLR2A, BBX, ZNF638, ASAP1, TRIP12, NOTCH2, UBAP2L, MBNL1, MYH9, ATP11A, VPS13B, ZCCHC7, UBN2, LRBA, WDR43, ARB2A, MACF1, MDM2

Decreased expression (100):
GAPDH, AKAP12, RPS21, TMSB10, TPT1, RPL35A, MYL12B, HLA-B, OSMR, RPL26, PTMA, RPL8, YBX3, ACTG1, RPL37, RPS27A, S100A10, TM4SF1, MYL12A, RPLP1, RPL38, RPS15, EIF1, PHLDB2, CAVIN1,
RPLP0, BZW1, LOC102724023, RPL34, RPS8, RPL37A, WNT2B, ARPC1B, ANKRD12, TPM2, CAPZA1, RPS29, SEPTIN7, RPLP2, MT2A, STC1, MT1X, RPS23, RPS10, RPL11, RPL35, RPL36, UBC, MARCKS, RPS13,
RPL30, TMEM87A, PRKRIP1, AHCYL1, CBX3, SLC2A3, PPIG, RTN4, KLF6, H3-3B, EIF5B, RPL27A, PFN1, PABPN1, S100A9, RPL9, IFI6, SLC25A5, RPS4X, RBBP6, KHSRP, IGF2, GOLGA4, IER3, KHDRBS1,
ANKHD1, SSB, TFPI, PSMA7, SRP72, THOC2, POFUT4, RPS24, CD2AP, RBM25, NACA, FAM162A, PPDPF, CSNK1E, RPL12, YWHAB, ADRM1, VCL, PRPF38B, RPL36A, RABGEF1, RAN, TRIM56, RSL1D1, NUCKS1
